Set: Vortioxetine_HS-578T
Species: Homo sapiens
Database: Harmonizome dataset Tahoe Therapeutics Tahoe 100M Perturbation Atlas
Description: Vortioxetine perturbation in HS-578T cell line (Tahoe Therapeutics)
Set type: drug perturbation
Association: gene-drug perturbation associations by differential expression of gene following drug perturbation
Measurement: gene expression by RNA-seq

Increased expression (100):
SERPINE1, FN1, MYH9, SPARC, TM4SF1, COL1A1, STC1, ITGA5, APP, COL6A3, CALD1, PLEC, ATP13A3, TFPI, ICAM1, FTL, ATP1B3, COL1A2, SLC39A14, MYO10, LAMC1, CALM1, TOP2A, PDLIM5, HMGA2,
ST3GAL1, MICAL2, DPYSL3, TPM1, SDC4, ERRFI1, TNIP1, PALLD, PPP3CA, COL3A1, HAS2, RPL3, F3, MSN, CXCL3, EIF1, RASA2, SDC2, SPTAN1, TIMP2, COL12A1, ITPR3, UQCRB, PTP4A2, PLAU,
LOC112694756, CAVIN1, HLA-B, TPM2, ATP1A4, RPS23, CXCL8, CD44, CRISPLD2, P4HA2, SRRM2, KMT2E, PAPPA, RIPK2, RIN2, IGFBP7, COL6A2, MAP3K5, RPL37A, YWHAG, MB21D2, CCT4, COL4A1, ANTXR2, ADM,
RPL35A, SMAD3, MYLK, DNM2, ITGAV, SPAG9, CSF1, BRWD1, GANAB, RNF216, TGM2, ITGB3, RPL31, MAP4K4, ACTN4, DDOST, DSTN, ATP5F1B, ADAM19, SLC16A1, CCNL1, LOXL2, VCL, KIF13A, HNRNPH1

Decreased expression (100):
- IGFBP3 (insulin like growth factor binding protein 3)
- NDRG1 (N-myc downstream regulated 1)
- HSPA5 (heat shock protein family A (Hsp70) member 5)
- CDH13 (cadherin 13)
- HSP90B1 (heat shock protein 90 beta family member 1)
- GAPDH (glyceraldehyde-3-phosphate dehydrogenase)
- GBE1 (1,4-alpha-glucan branching enzyme 1)
- VIM (vimentin)
- TIMP3 (TIMP metallopeptidase inhibitor 3)
- ENO1 (enolase 1)
- SPOCK1 (SPARC (osteonectin), cwcv and kazal like domains proteoglycan 1)
- NKAIN3 (sodium/potassium transporting ATPase interacting 3)
- FNDC3B (fibronectin type III domain containing 3B)
- TRIO (trio Rho guanine nucleotide exchange factor)
- LDHA (lactate dehydrogenase A)
- PSD3 (pleckstrin and Sec7 domain containing 3)
- PTK2 (protein tyrosine kinase 2)
- UBC (ubiquitin C)
- GOLGB1 (golgin B1)
- TGFBI (transforming growth factor beta induced)
- DPYSL2 (dihydropyrimidinase like 2)
- BNIP3L (BCL2 interacting protein 3 like)
- RND3 (Rho family GTPase 3)
- IL6ST (interleukin 6 cytokine family signal transducer)
- KCNMA1 (potassium calcium-activated channel subfamily M alpha 1)
- SEMA5A (semaphorin 5A)
- NALF1 (NALCN channel auxiliary factor 1)
- ZBTB20 (zinc finger and BTB domain containing 20)
- HDAC9 (histone deacetylase 9)
- LTBP1 (latent transforming growth factor beta binding protein 1)
- LGALS1 (galectin 1)
- MARCKS (myristoylated alanine rich protein kinase C substrate)
- SQSTM1 (sequestosome 1)
- ERC2 (ELKS/RAB6-interacting/CAST family member 2)
- UBR5 (ubiquitin protein ligase E3 component n-recognin 5)
- AFF4 (ALF transcription elongation factor 4)
- ZSWIM6 (zinc finger SWIM-type containing 6)
- PLOD2 (procollagen-lysine,2-oxoglutarate 5-dioxygenase 2)
- NAV2 (neuron navigator 2)
- CANX (calnexin)
- DCBLD2 (discoidin, CUB and LCCL domain containing 2)
- NAMPT (nicotinamide phosphoribosyltransferase)
- RAB2A (RAB2A, member RAS oncogene family)
- SEC61A1 (SEC61 translocon subunit alpha 1)
- ATXN1 (ataxin 1)
- RBFOX2 (RNA binding fox-1 homolog 2)
- NPM1 (nucleophosmin 1)
- P4HA1 (prolyl 4-hydroxylase subunit alpha 1)
- SEC31A (SEC31 homolog A, COPII component)
- LIMS1 (LIM zinc finger domain containing 1)
- TRAM1 (translocation associated membrane protein 1)
- P4HB (prolyl 4-hydroxylase subunit beta)
- JARID2 (jumonji and AT-rich interaction domain containing 2)
- RACK1 (receptor for activated C kinase 1)
- PDIA4 (protein disulfide isomerase family A member 4)
- ANXA2 (annexin A2)
- RAB1A (RAB1A, member RAS oncogene family)
- ZC3HAV1 (zinc finger CCCH-type containing, antiviral 1)
- RBMS3 (RNA binding motif single stranded interacting protein 3)
- SEC24D (SEC24 homolog D, COPII component)
- AGAP1 (ArfGAP with GTPase domain, ankyrin repeat and PH domain 1)
- MAGI2 (membrane associated guanylate kinase, WW and PDZ domain containing 2)
- MTDH (metadherin)
- VEGFA (vascular endothelial growth factor A)
- FOXP1 (forkhead box P1)
- IARS1 (isoleucyl-tRNA synthetase 1)
- RRBP1 (ribosome binding protein 1)
- AHNAK (AHNAK nucleoprotein)
- BBX (BBX high mobility group box domain containing)
- FBXL13 (F-box and leucine rich repeat protein 13)
- ABI3BP (ABI family member 3 binding protein)
- SOD2 (superoxide dismutase 2)
- CTNNA1 (catenin alpha 1)
- PFKFB4 (6-phosphofructo-2-kinase/fructose-2,6-biphosphatase 4)
- PRELID2 (PRELI domain containing 2)
- MMAB (metabolism of cobalamin associated B)
- LOX (lysyl oxidase)
- NR3C1 (nuclear receptor subfamily 3 group C member 1)
- FNDC3A (fibronectin type III domain containing 3A)
- TFG (trafficking from ER to golgi regulator)
- GRB10 (growth factor receptor bound protein 10)
- SNX9 (sorting nexin 9)
- EFNA5 (ephrin A5)
- RTN4 (reticulon 4)
- ITPR1 (inositol 1,4,5-trisphosphate receptor type 1)
- ZCCHC7 (zinc finger CCHC-type containing 7)
- SMYD3 (SET and MYND domain containing 3)
- ZNF292 (zinc finger protein 292)
- PARP14 (poly(ADP-ribose) polymerase family member 14)
- SEPTIN2 (septin 2)
- ARHGAP35 (Rho GTPase activating protein 35)
- GPC6 (glypican 6)
- FNIP1 (folliculin interacting protein 1)
- PPP1R15A (protein phosphatase 1 regulatory subunit 15A)
- NIPBL (NIPBL cohesin loading factor)
- SPDYA (speedy/RINGO cell cycle regulator family member A)
- RPL12 (ribosomal protein L12)
- ERO1A (endoplasmic reticulum oxidoreductase 1 alpha)
- SDCBP (syndecan binding protein)
- SYNJ2 (synaptojanin 2)
